# Lucanthone_NCI-H1573

Organism: Homo sapiens
Source: Harmonizome dataset Tahoe Therapeutics Tahoe 100M Perturbation Atlas
Set type: drug perturbation
Association: gene-drug perturbation associations by differential expression of gene following drug perturbation
Measurement: gene expression by RNA-seq

Lucanthone perturbation in NCI-H1573 cell line (Tahoe Therapeutics)

Increased expression (100):
TXNRD1 GCLC LANCL2 NPC1 PPP6R3 GLS2 CAMTA1 CCNL1 GBE1 ANKRD10 USP9X FHIP1A MGST1 DSCAM UVRAG SUCO GRB10 DENND4A RBM39 ZFC3H1 PPFIA1 SMG1 PRRC2C CUL3 RUNX1
KCNMA1 NDE1 HIVEP2 RAB27B RNF145 KDM2A KIAA1217 NCKAP1 MYO5B PSME4 AGO2 KMT5B FRY MATR3 RICTOR PTEN HNRNPA3 FNIP1 PDE4D RNF169 ARFGEF2 ZNF292 SLC5A3 GSK3B DHX15
PPP2R2A ABI1 NGLY1 EIF3A SOD2 KANSL1 PLEC PPP1R15B TPD52 OGT R3HCC1L ECD XRN2 EEF1A1 NR3C1 TSC22D2 TES MACF1 USP47 RTN4 MACC1 SON TMEM165 KPNA4 EZR
ZC3H11A RPL4 LRRFIP1 TM9SF3 UPF2 GPBP1L1 MYH9 ADAM9 SNX9 STAT1 ETS1 TBK1 ZNF148 ARGLU1 SREBF2 MREG SLC7A11 PNN RPS6KA3 RC3H1 ABCC1 KDM6A PTPN1 UBA6 USP15

Decreased expression (100):
GAPDH, NDRG1, HSP90B1, TMSB10, EGFR, PTMA, ERO1A, PKM, MT2A, CEACAM6, THSD4, TPT1, ACTG1, S100A10, ENO1, CAV1, ASPH, GPRC5A, FTL, CEACAM5, CES1, PITPNC1, SEC61G, RPLP1, LDHA,
CST3, RPL35A, LOC112694756, ANXA2, EGR1, ERRFI1, RPS24, PABPC1, RPS25, MCL1, INTS6, IFI6, CYP24A1, PHLDA1, EFNA5, MYL12A, STC1, RPS3, RPL34, RPS27A, MKNK2, CAV2, IGFBP3, RPS29, FOXP1,
CANX, CXCL8, RPL37A, YWHAB, RPS6, LAMC2, CAPZA2, CDCP1, HSPA5, RPL11, RPL31, MAML3, KRT7, SLC25A37, WASF2, RPLP0, TMEM45B, SEMA4B, SEMA3C, HLA-B, SLC38A2, CIB1, HSP90AA1, EXT1, OFD1,
CCND1, TANC2, SRRM2, AKR1C1, EIF4G3, S100P, KPNB1, PPIB, CALM1, ZKSCAN1, RIMS2, RPLP2, ZSWIM6, COXFA4L3, PTGS2, ANXA1, WSB1, AREG, SHANK2, P4HA1, RPL8, RPS23, RIN2, APLP2, RPS8
